CPC007 A549 24H-BRD-K39345836-10.0
Homo sapiens, Enrichr library LINCS L1000 Chem Pert

Set type: genes differentially expressed after treatment with a drug or compound
Resource: https://clue.io/

Up-regulated or higher (36):
FAM20B, FAM149B1, ABCA5, ATRX, ODR4, AKR1C1, CTSS, ART3, BCR, AZGP1P1, AKAP9, SH3BP5, FTSJ1, GZMH, APOE, ERG28, INTS9, CEP76, CEP104, FBXO7, CLCNKB, C2orf72, KIF2C, PPP2R5D, ANGEL2,
CACTIN, ZNF329, CLDN18, EDEM1, JPT2, ZNF821, PLEKHH3, PTK2B, AAGAB, TAFAZZIN, MISP

Down-regulated or lower (46):
AHCYL2 ANKRD12 APMAP AR ARID3B ATP2A3 ATXN2 ATXN7L1 B3GALT1 BBS10 BMP7 BRD3OS CACFD1 CAPZB CASKIN2 CD81 CETN2 CHRNG CLN3 COPS7B COPS8 DSP ELK4 EP300 EPS8
ERGIC3 ESR1 GABBR1 GAPDH IER3IP1 IGHA1 INHBE IPO9 KCTD5 KDM3A KRT10 LHX1 LSM14A MFSD1 NOS3 NPBWR2 NRIP3 PDS5A PIGH PMP22 RRN3
